# CPC019 VCAP 24H-BRD-K84874839-10.0

Organism: Homo sapiens
Source: Enrichr library LINCS L1000 Chem Pert
Set type: genes differentially expressed after treatment with a drug or compound
Resource: https://clue.io/

Up-regulated or higher (23):
- CTSZ (cathepsin Z)
- CALM1 (calmodulin 1)
- CDKN2D (cyclin dependent kinase inhibitor 2D)
- CACNA1C (calcium voltage-gated channel subunit alpha1 C)
- CD4 (CD4 molecule)
- CST8 (cystatin 8)
- CCDC144A (coiled-coil domain containing 144A)
- PLS1 (plastin 1)
- EWSR1 (EWS RNA binding protein 1)
- CA5BP1 (carbonic anhydrase 5B pseudogene 1)
- DENND3 (DENN domain containing 3)
- MEAK7 (MTOR associated protein MEAK7)
- PAK4 (p21 (RAC1) activated kinase 4)
- CRYGA (crystallin gamma A)
- CRYGC (crystallin gamma C)
- PLCB3 (phospholipase C beta 3)
- CXCR3 (C-X-C motif chemokine receptor 3)
- ZWILCH (zwilch kinetochore protein)
- AKT1 (AKT serine/threonine kinase 1)
- HADHB (hydroxyacyl-CoA dehydrogenase trifunctional multienzyme complex subunit beta)
- TSPAN6 (tetraspanin 6)
- TMCO1 (transmembrane and coiled-coil domains 1)
- CALHM2 (calcium homeostasis modulator family member 2)

Down-regulated or lower (7):
ADCK2, ARHGAP28, ASGR2, BDH2, DRD3, NOX4, NPAS2
